BRD-A18411371_2-[(chloroacetyl)(3-chlorophenyl)amino]-N-cyclohexyl-2-(4-methoxyphenyl)acetamide_HT29_6.0_h_10.0_um
Homo sapiens, Harmonizome dataset LINCS L1000 CMAP Signatures of Differentially Expressed Genes for Small Molecules

Set type: small molecule perturbation
Association: gene-small molecule associations by differential expression of gene following small molecule perturbation
Measurement: gene expression by L1000 assay

Increased expression (133):
1060P11.3, ABHD3, ABHD4, ACSL3, ADM, AKR1C1, AKR1C2, ASNS, ATF3, ATP6V0B, BAG3, BCL6, BHLHE40, BTG3, CBR3, CCNL1, CD55, CDKN1A, CHMP1B, CTSL, CXCL8, CXCL9, CYP51A1, DDIT3, DDIT4,
DNAJB1, DNAJB9, DSG3, DUSP1, EGR1, EGR3, EMP1, ETS2, FOS, FOSB, FOSL1, FOXO3, GADD45A, GADD45B, GCLM, GPM6B, HBEGF, HMGCS1, HMOX1, HSPA1A, HSPA6, HSPA8, HSPH1, IDI1, IER5,
IFI27, IFRD1, IGF1R, INSIG1, ISG20, JMJD6, JUN, JUNB, JUND, KCNK1, KLF2, KLF4, KLF6, KLF9, KLHL21, KLHL24, KRT14, KRT17, KRT6A, KRT6B, LAMA3, LAMB3, LAMC2, LDLR, MAFB,
MAFF, MAP1LC3B, MAPK6, MCL1, ME1, MIR22HG, MSMO1, NAMPT, NEAT1, NEDD4L, NFKBIA, NKX3-1, NPC1, NR4A1, NR4A2, NTRK2, ODC1, PER1, PHLDA1, PHLDA2, PI3, PIR, PLAUR, PMAIP1, PPIF,
PPP1R15A, PRNP, PTX3, RELB, RNMT, RPS4Y1, S100A2, S100P, SAT1, SELE, SFN, SGK1, SKAP2, SLC2A3, SLC3A2, SLC7A11, SOD2, SOX9, SPAG9, SQSTM1, STC1, STK17A, TALDO1, THBD, TNFAIP3,
TNFRSF10B, TRIM16, TUBB2A, TUFT1, TXNRD1, UCHL1, UGDH, ZFP36

Decreased expression (35):
CPA3, ITGA4, SULF1, SAMSN1, RRS1, CCNF, S100A8, FBLN1, CCNA2, SALL2, DKK3, HOPX, HPGD, TKTL1, TRIL, DUSP6, LGR5, BCHE, EFEMP1, TSPAN12, TFPI2, PIK3C2B, TPSB2, TPSAB1, TIMM9,
HGF, GATA2, PLN, CCND2, RGS2, B3GNT1, MYC, CITED2, SLC3A1, ITM2A
